clozapine mus musculus gpl339 gse6467 chdir
Mus musculus, Enrichr library Drug Perturbations from GEO 2014

Study: GSE6467
Set type: genes differentially expressed after treatment with a drug or compound
Resource: http://www.ncbi.nlm.nih.gov/geo/

Up-regulated or higher (104):
2810043O03Rik, Abca1, Ahi1, Alas2, Ap3s2, Apc2, Arf5, Atf7ip, Atn1, Avp, Axl, Bcl2l11, Brd4, Cacna2d1, Cacnb1, Cdk5r1, Celf2, Cntnap1, Col5a1, Crim1, Dbp, Dclk1, Dcx, Deptor, Dtna,
Efemp2, Elovl1, Erdr1x, Foxp1, Fxyd1, Gh, Gna12, Gna13, Gng13, Gngt1, Gucy1a1, H13, H2-T24, Hes1, Ifngr2, Kansl1, Kcna2, Kif3b, Kif5c, Klf7, Kmt2a, Kpna3, Lamb2, Lamc1, LOC100504128,
Mapk14, Mapre3, Maz, Mgp, Mid1, Mrps5, Nacc2, Nr1d2, Nr2c2, Nrp2, Omp, Pde4a, Per1, Per2, Per3, Plekha2, Polr3e, Polr3f, Pprc1, Pkd1, Psme3, Pxn, Rcor1, Rgs5, Rnf167,
Rnf208, Rnf26, Rps21, Rrp1b, S100a8, S100a9, Sec61g, Slc16a2, Slc25a51, Slc4a2, Slc6a6, Smad3, Src, Steep1, Taok1, Tbl1x, Tcerg1, Tent5c, Timp3, Tmem267, Tnrc6c, Tpm3, Trim8, Usp22, Vcan,
Wdr1, Wtap, Zcchc14, Zkscan3

Down-regulated or lower (66):
- Otub1 (OTU domain, ubiquitin aldehyde binding 1)
- Ypel1 (yippee like 1)
- Adar (adenosine deaminase, RNA-specific)
- Eif4g1 (eukaryotic translation initiation factor 4, gamma 1)
- Oip5os1 (Opa interacting protein 5, opposite strand 1)
- Myef2 (myelin basic protein expression factor 2, repressor)
- Pank3 (pantothenate kinase 3)
- Copg2os2 (coatomer protein complex, subunit gamma 2, opposite strand 2)
- H3c1 (H3 clustered histone 1)
- Cds2 (CDP-diacylglycerol synthase 2)
- Polr3a (polymerase (RNA) III (DNA directed) polypeptide A)
- Zbed6 (zinc finger, BED type containing 6)
- Bmpr2 (bone morphogenetic protein receptor type 2)
- C1qb (complement component 1, q subcomponent, beta polypeptide)
- Cnot2 (CCR4-NOT transcription complex, subunit 2)
- Snw1 (SNW domain containing 1)
- Slc12a5 (solute carrier family 12, member 5)
- Sod2 (superoxide dismutase 2, mitochondrial)
- Cd320 (CD320 antigen)
- 2810028B13Rik (RIKEN cDNA 2810028B13 gene)
- Gpr88 (G-protein coupled receptor 88)
- Rbm5 (RNA binding motif protein 5)
- Npcd (neuronal pentraxin chromo domain)
- Zfp146 (zinc finger protein 146)
- Ago2 (argonaute RISC catalytic subunit 2)
- Gmppa (GDP-mannose pyrophosphorylase A)
- Chpt1 (choline phosphotransferase 1)
- Ip6k1 (inositol hexaphosphate kinase 1)
- Hdlbp (high density lipoprotein (HDL) binding protein)
- Mbtps1 (membrane-bound transcription factor peptidase, site 1)
- Elp1 (elongator complex protein 1)
- Bltp2 (bridge-like lipid transfer protein family member 2)
- Klf2 (Kruppel-like transcription factor 2 (lung))
- Kcnj9 (potassium inwardly-rectifying channel, subfamily J, member 9)
- Apc (APC, WNT signaling pathway regulator)
- Dscam (DS cell adhesion molecule)
- Inpp4a (inositol polyphosphate-4-phosphatase, type I)
- Me2 (malic enzyme 2, NAD(+)-dependent, mitochondrial)
- Ssr1 (signal sequence receptor, alpha)
- Gadd45b (growth arrest and DNA-damage-inducible 45 beta)
- Prps1l3 (phosphoribosyl pyrophosphate synthetase 1-like 3)
- Chic1 (cysteine-rich hydrophobic domain 1)
- Agl (amylo-1,6-glucosidase, 4-alpha-glucanotransferase)
- Gnb1 (guanine nucleotide binding protein (G protein), beta 1)
- Sdc4 (syndecan 4)
- Crkl (Crk like proto-oncogene, adaptor protein)
- Ap2a2 (adaptor-related protein complex 2, alpha 2 subunit)
- Sppl2a (signal peptide peptidase like 2A)
- Kcnq2 (potassium voltage-gated channel, subfamily Q, member 2)
- Jkamp (JNK1/MAPK8-associated membrane protein)
- Gstm7 (glutathione S-transferase, mu 7)
- Hspa4 (heat shock protein family A (Hsp70) member 4)
- Enc1 (ectodermal-neural cortex 1)
- LOC100505062
- Pitpnc1 (phosphatidylinositol transfer protein, cytoplasmic 1)
- Uhmk1 (U2AF homology motif (UHM) kinase 1)
- Dlg4 (discs large MAGUK scaffold protein 4)
- Atrx (ATRX, chromatin remodeler)
- Map1b (microtubule-associated protein 1B)
- Ltap1 (lipid transport auxiliary protein 1)
- Ramp2 (receptor (calcitonin) activity modifying protein 2)
- Dtymk (deoxythymidylate kinase)
- Adarb1 (adenosine deaminase, RNA-specific, B1)
- Frmd4b (FERM domain containing 4B)
- Btg2 (BTG anti-proliferation factor 2)
- Cabp7 (calcium binding protein 7)
